Organism: Homo sapiens
Source: Harmonizome dataset CMAP Signatures of Differentially Expressed Genes for Small Molecules
Set type: small molecule perturbation
Association: gene-small molecule associations by differential expression of gene following small molecule perturbation
Measurement: gene expression by microarray

Increased expression (100):
DGAT1, KRT83, HDAC6, SERPINF1, C1QB, CPLANE1, GP1BB, DUSP6, AHNAK2, PIP5K1A, ICOSLG, CPB1, KLHL22, PTGIS, FH, RELB, MST1R, PXN, ZNF518A, FADS2, SLC11A1, EFNB3, CRHR2, SPARCL1, HECW1,
DEAF1, SLC1A7, MAPK8, ACP3, HHAT, SAG, FCMR, JUN, ELL, C8orf44, TAOK2, VNN1, SLC17A7, GMPR, PARVB, BCKDHB, BORCS6, BHLHE41, PRAMEF10, PHLDA1, ADAM22, ALPK1, GGT1, PPARD, HTR2A,
CDC42EP3, MLXIPL, MMP25, TEX15, ATP8A1, CAV2, OPCML, TNFRSF25, RHEB, SH2D2A, TDRD12, TRIM49, ZNF358, ETV5, BTG2, AKAP7, EPOR, ELP6, ABCA7, ACACB, BTN3A1, TUBBP5, FRMD8, GRIP2, PTHLH,
CCR5, FGF2, RUFY3, PSAT1, HIPK3, CR1, ODAD2, RALGPS2, MAPRE3, XPNPEP1, RABEP2, CD8A, FAS, FGFR3, FOXN3, TMEM176A, ARPIN, PARVA, TACC1, NTRK2, ADAM5, RNF125, NCAPH2, SRRT, EN2

Decreased expression (97):
LLPH, SLC12A8, HSD17B14, FLT4, EHMT1, TAB1, ADPRM, LTC4S, SIGLEC15, OR7E156P, PRLH, IL4R, BFSP1, RCN1, IFT70A, RAB3D, TICAM1, RAB33A, A1CF, SLC12A9, BIRC7, ARMC6, EML4, CIDEB, ZNF516,
GPRASP3, CES3, CRLF1, FRMPD1, SLC47A1, ITPKB, NUDT18, LRRC37BP1, RNF39, KDM8, PIM2, GIT1, TCTN2, EXD3, SETD1A, SEMA7A, BMP10, CPED1, KEL, ZBTB48, SPINK5, PICK1, LRP2, TRIM25, ANKRD2,
CLDND1, SCGB2A2, TMEM209, PALM, EDAR, CNGB3, FAM169A, DEFA4, TRDMT1, RCBTB2, C1QTNF3, ITGA3, ZNF862, LAMB3, APBB3, AGBL2, CEACAM4, GABRB2, VGF, CRMP1, CPPED1, NEUROD1, YY2, RCOR3, SLCO2A1,
SPINK4, GFI1, AKR1B10, VEGFC, H2AC13, SRPX, GOLGA1, ICAM4, CHAC1, DENND5B, CD70, ALG12, CLIP4, SH2D4A, NIPAL2, DOK2, H2BC11, KCNN1, RPH3A, ZNF41, HSPA1L, CCDC85C

Gene list: orphenadrine-2318
